# LJP006 SKBR3 24H-AZD-5438-1.11

Organism: Homo sapiens
Source: Enrichr library LINCS L1000 Chem Pert
Set type: genes differentially expressed after treatment with a drug or compound
Resource: https://clue.io/

Up-regulated or higher (60):
ADA, ALDOB, ALG8, C1S, CCDC85B, CCL2, CCL20, CCL8, CD47, CDC25B, CES2, CFB, COX7A1, CXCL1, CXCL10, CXCL13, CXCL5, DHRS2, DMBT1, FABP5, FAM30A, FHL1, GAA, GBP1, GFUS,
HLA-DQA1, ICAM3, IGL, IL32, ITGB7, KCNK1, LGALS4, LTF, MAGEA3, MAGEA6, MLXIP, MMP12, MVP, MXRA5, NR2F1, NRCAM, NSMF, PLAC8, PPIF, PRSS3, PSMB8, PSMB9, QPRT, RBP4, REG3A,
RPS6KA1, SCD, SOD2, SPRY2, SST, TAP1, TRIB2, TTC3, UBA7, VIM

Down-regulated or lower (97):
- AKAP13 (A-kinase anchoring protein 13)
- ALDH1A3 (aldehyde dehydrogenase 1 family member A3)
- APOBEC3B (apolipoprotein B mRNA editing enzyme catalytic subunit 3B)
- APOD (apolipoprotein D)
- ARHGAP29 (Rho GTPase activating protein 29)
- ATP6V1B2 (ATPase H+ transporting V1 subunit B2)
- AURKA (aurora kinase A)
- BASP1 (brain abundant membrane attached signal protein 1)
- BCL6 (BCL6 transcription repressor)
- BNIP3L (BCL2 interacting protein 3 like)
- C2CD5 (C2 calcium dependent domain containing 5)
- CARHSP1 (calcium regulated heat stable protein 1)
- CCNB2 (cyclin B2)
- CDC42EP3 (CDC42 effector protein 3)
- CDKN3 (cyclin dependent kinase inhibitor 3)
- CHIC2 (cysteine rich hydrophobic domain 2)
- CITED2 (Cbp/p300 interacting transactivator with ED-rich tail 2)
- CRIP1 (cysteine rich protein 1)
- CRIP2 (cysteine rich protein 2)
- CRYM (crystallin mu)
- CST3 (cystatin C)
- CTNNA1 (catenin alpha 1)
- CX3CR1 (C-X3-C motif chemokine receptor 1)
- DAZAP2 (DAZ associated protein 2)
- DDX3Y (DEAD-box helicase 3 Y-linked)
- DLGAP5 (DLG associated protein 5)
- DUSP1 (dual specificity phosphatase 1)
- DUSP2 (dual specificity phosphatase 2)
- DUSP4 (dual specificity phosphatase 4)
- EGR3 (early growth response 3)
- EMP2 (epithelial membrane protein 2)
- FOLR1 (folate receptor alpha)
- FOS (Fos proto-oncogene, AP-1 transcription factor subunit)
- FZD2 (frizzled class receptor 2)
- GABARAPL1 (GABA type A receptor associated protein like 1)
- GARRE1 (granule associated Rac and RHOG effector 1)
- GLUL (glutamate-ammonia ligase)
- GRB7 (growth factor receptor bound protein 7)
- GTPBP8 (GTP binding protein 8)
- H4C3 (H4 clustered histone 3)
- HERPUD1 (homocysteine inducible ER protein with ubiquitin like domain 1)
- HMGB2 (high mobility group box 2)
- HMGB3 (high mobility group box 3)
- HMMR (hyaluronan mediated motility receptor)
- HOXB2 (homeobox B2)
- HSPA1A (heat shock protein family A (Hsp70) member 1A)
- ID2 (inhibitor of DNA binding 2)
- IER3 (immediate early response 3)
- IRX5 (iroquois homeobox 5)
- KIF20A (kinesin family member 20A)
- KLHDC2 (kelch domain containing 2)
- KRT15 (keratin 15)
- KRT23 (keratin 23)
- KRT5 (keratin 5)
- KYNU (kynureninase)
- LANCL2 (LanC like glutathione S-transferase 2)
- LGALS3 (galectin 3)
- MAFF (MAF bZIP transcription factor F)
- MB (myoglobin)
- MFAP2 (microfibril associated protein 2)
- MTSS1 (MTSS I-BAR domain containing 1)
- NIBAN1 (niban apoptosis regulator 1)
- NNMT (nicotinamide N-methyltransferase)
- NPTX2 (neuronal pentraxin 2)
- NRGN (neurogranin)
- NUSAP1 (nucleolar and spindle associated protein 1)
- PADI2 (peptidyl arginine deiminase 2)
- PFKFB3 (6-phosphofructo-2-kinase/fructose-2,6-biphosphatase 3)
- PNRC1 (proline rich nuclear receptor coactivator 1)
- PYGL (glycogen phosphorylase L)
- RBX1 (ring-box 1)
- RGCC (regulator of cell cycle)
- RGS1 (regulator of G protein signaling 1)
- RSRP1 (arginine and serine rich protein 1)
- SCGB1D2 (secretoglobin family 1D member 2)
- SCGB2A1 (secretoglobin family 2A member 1)
- SCGB2A2 (secretoglobin family 2A member 2)
- SERPINA1 (serpin family A member 1)
- SNAP25 (synaptosome associated protein 25)
- SOX11 (SRY-box transcription factor 11)
- SPOCK1 (SPARC (osteonectin), cwcv and kazal like domains proteoglycan 1)
- STMN1 (stathmin 1)
- TMEM50A (transmembrane protein 50A)
- TMPO (thymopoietin)
- TMSB15A (thymosin beta 15A)
- TOP2A (DNA topoisomerase II alpha)
- TRA2A (transformer 2 alpha homolog)
- TRIM2 (tripartite motif containing 2)
- TTC39A (tetratricopeptide repeat domain 39A)
- TUBA1A (tubulin alpha 1a)
- TXNRD1 (thioredoxin reductase 1)
- UBE2A (ubiquitin conjugating enzyme E2 A)
- UCHL1 (ubiquitin C-terminal hydrolase L1)
- VCAN (versican)
- YBX3 (Y-box binding protein 3)
- YPEL5 (yippee like 5)
- ZSCAN31 (zinc finger and SCAN domain containing 31)
